Set: NEIL3
Organism: Homo sapiens
Source: Harmonizome dataset CM4AI KOLF21J CRISPRi Gene Perturbation Atlas
Set type: gene perturbation
Association: gene-gene perturbation associations by differential expression of gene A following perturbation of gene B
Measurement: gene expression by RNA-seq
nei endonuclease VIII-like 3 (E. coli). NEIL3 belongs to a class of DNA glycosylases homologous to the bacterial Fpg/Nei family. These glycosylases initiate the first step in base excision repair by cleaving bases damaged by reactive oxygen species and introducing a DNA strand break via the associated lyase reaction (Bandaru et al., 2002 [PubMed 12509226]).[supplied by OMIM, Mar 2008] (NCBI Entrez Gene Database, 55247)

Increased expression (227):
SFTA2 ST6GALNAC1 SLX1A TRPM8 CLEC19A FZD1 SLC6A17 ANKRD53 PTH PCDHGB3 ABCA13 TNNI1 GABRA6 PRR18 COL17A1 SSTR5 TMPRSS11F POTEF ERVW-1 MPP4 DCST2 PCDHB12 TMEM150B MYOZ2 CXorf65
SYCP2 NRN1 CNR1 ASB12 FOLR3 GPR85 TUBB1 MUSK NEU4 ADH1A LIM2 IQCF1 MPL OR4D9 ETV2 CYP7A1 MAS1 ABCA4 SLC22A9 BFSP2 KRT72 OR52E8 CXCL2 GADL1 OSTN
HLA-DRB5 DYNLRB2 BDKRB2 MUC22 STEAP4 CEP295NL ROBO4 CDH9 C1QTNF9 NR1H4 HTR6 SLC6A18 GDF10 HNF4A TAS2R5 FAM153A KLF17 TMEM229A CLDN9 MAGEB3 PANX3 TNFRSF14 GOLGA7B PI16 HPCAL4
GNLY MBD3L3 DSG3 DAPP1 TMEM191B DNASE2B LRRC73 UMOD HAL TARM1 PGLYRP2 NDST4 PDIA2 TSGA13 MAGEA6 NPFF HEATR9 KLRK1 NHLRC4 ALX1 ART1 CTXN2 MYEOV FSHR PRPH
EGR2 P2RX6 ZCCHC12 CHI3L2 ANGPTL8 MUC16 LMOD2 AGXT2 WNT7B CGB2 H3-5 CPA2 FGB GFRAL PHOX2A EIF4E1B LY6G6C GOLGA8R SPMIP10 SLC18A3 OR56B2 DRC1 LAMB3 RAB6C NKX6-2
GNG5B TUBB8B QRFP MOS LYZ SPINK9 PRM1 GBP4 PADI1 SLC38A11 RHAG TMEM86A DLEU7 HBG2 ANKRD30A ABCD2 GRAPL FOXP3 LRRC31 IFNE BEND2 TEX26 CYP2C19 FGF10 SLC7A4
PCDHGA9 CTAGE9 FATE1 GP1BB GPD1 YIPF7 GPR35 HHIP CIDEA SPRN SNAI2 TBC1D21 NUTM2D IFITM10 TAS2R31 SLC35D4 EDNRB RIPK1 PPOX PUM1 CDK11B BLTP2 FAHD2B TBC1D31 GDF11
INSYN1 USP6NL MIS12 ZSCAN23 ARHGEF3 WDR59 NFATC4 RWDD3 RAB5IF ATP5F1D DSTYK CPB2 CSP2 CCDC171 TTC39A BLOC1S3 WFDC13 HIGD1C GJC1 ADTRP ACAP3 NAAA ZKSCAN1 UNC79 TMC7
ENOX2 FAAP24 FAM149A TFPI SMN2 ZBTB46 IQCE APTX GJA9 SPINK1 LSAMP SIDT1 BMX RTBDN ERMARD SLC16A12 CDK14 RBM39 SCAMP1 UNC80 SNX18 CTC1 PTPN23 RGS20 HEY2
GPATCH2 COMMD10

Decreased expression (119):
CSDC2, BIN2, NIPSNAP3B, TSLP, SERPIND1, SDSL, CRYGN, MMP10, PSMA2, LECT2, ECEL1, ANKRD2, LPA, CARNS1, IER5L, AHSG, TXNDC12, SP6, TM4SF20, RASSF10, DGAT2L6, CD160, HNRNPA1L2, PROKR1, SLC5A8,
AKAP6, SYCE3, FAM228A, PVRIG, TAS2R10, LRRC71, ABCG8, TMEM255A, RASGRP3, TAF9B, MATCAP2, PNLIPRP1, CRYBA1, TMEM139, OTOF, ELFN2, TM4SF19, TEX29, XKR3, CRTAC1, PKHD1L1, PCDHGC3, CNGA4, CST1, BTNL8,
ARHGAP20, CXCR4, SEC16A, NEIL3, SPDYE3, CARMIL3, ADH4, KDM6B, MRPL34, LIMS2, LTC4S, PSD, PKM, STOM, FTH1, MOB3A, INO80D, UBE2T, C1orf210, ADH6, REC114, KCNJ10, ZNF525, SAP18, TIPRL,
ASNS, SDHAF1, ZNF223, OSBPL2, METTL23, SIRT5, TFPI2, EIF3J, UFL1, EHD2, SMC1B, DMRTA1, SKA1, ALKBH7, PHLDB3, MSRB1, RPL21, GNMT, PEX12, EYA1, CDADC1, NUDT17, RBM20, PSMC4, LIME1,
FHIP2A, IL3RA, ATP6V1B2, PTPN11, EIF4E2, ZNF623, TYW2, NMD3, AMPD3, SNRPF, ANXA6, SLC44A5, LDLRAD3, CD63, BRCA2, SV2C, SLC23A1, GOLGA6L10, BARX1
